Organism: Homo sapiens
Source: Enrichr library Old CMAP
Set type: genes differentially expressed after treatment with a drug or compound
Resource: http://www.broadinstitute.org/cmap/

Up-regulated or higher (100):
ACAA2 AKT2 ALDOB AP5Z1 APOL3 ARHGAP33 BCKDHB BEX4 BIN1 BMP1 BTG3 CEACAM1 CFAP45 CLCN4 CPS1 CRYBG2 DAPK2 DDX51 DEFA5 DNAI2 DTNA DUSP8 ENPEP FABP3 FBLN1
FLJ11710 FLOT1 FOXG1 GJD2 GPR137 GRIK5 H1-3 HLF HMOX1 HNMT IL11 IL1B ING2 ITGAM ITM2C JRK KAT6A KLK15 LIN7A LOC92249 LYL1 MAGEA3 MAPRE3 MMP16 MYL4
NECTIN3 NEFM NEURL1 NFKBIL1 NOL12 NR4A1 NUDT18 OPCML OR2F1 PI4K2A PLXND1 PMFBP1 POM121L2 PPP4R4 PRB1 PRMT2 PSG6 PTHLH RAB33A RAB3B RAC2 RB1 RELB RGS12 RRP12
RUSC2 SAG SAP30L-AS1 SHFL SIRT5 SLC52A1 SOX2 SV2B SYNJ1 TBC1D22B TBL1Y TCL6 TMOD2 TTLL5 TUBA4B TUBA8 UCHL1 UNC93B1 URB1 USP9Y VIPR1 ZC3H7B ZMIZ2 ZNF215 ZRSR2P1

Down-regulated or lower (100):
ABHD4 ACTL8 ADCY6 ALPK1 ARC ARPIN ATG16L1 B3GALT4 B9D2 BCAS1 BMP5 C14orf93 C1orf105 CAMK1 CAMK1D CDADC1 CORO7 CSGALNACT2 CTDP1 DBF4B EFNA3 EMSY ERMAP FAM110B FAM193B
FBRS FSD1 GAMT GID4 GLB1L2 GNG4 GNG7 GSTA4 GSTT4 H4C4 IFI27 IFI6 IFT54 IL20RA IL4R IRF7 ITPKB KLF2 LOC100286937 LOC646808 LOC729799 LRP5L MICAL3 MPP3 NDE1
NOL10 OVGP1 PACS1 PARG PCNX4 PHEX PIP5K1C PLA2G3 PLCB3 PODNL1 POTEKP PPP4R3B PRPH PTPN13 PTPN14 PYCR3 RASAL1 RGS2 RNASEL RNF126P1 RNPEPL1 RPAP1 SAYSD1 SCAMP5 SCML2
SEMA4D SLC12A6 SLC17A5 SLC25A22 SLC26A2 SPINK5 TAOK1 TGFB1I1 THRAP3 TICAM1 TMEM212 TMPRSS3 TMSB15B TNRC6B TRAPPC14 TSPYL2 TTC33 USP18 VASH2 WDR62 ZFHX3 ZFP69B ZNF16 ZNF665 ZNF816

Set: pipenzolate bromide-6821
